Organism: Homo sapiens
Source: Harmonizome dataset Tahoe Therapeutics Tahoe 100M Perturbation Atlas
Set type: drug perturbation
Association: gene-drug perturbation associations by differential expression of gene following drug perturbation
Measurement: gene expression by RNA-seq

Increased expression (100):
HDAC9, HSP90AB1, RPS12, PPP1R15A, DTNA, RPS3, FTL, MCTP1, ENO2, PABPC1, SLC2A3, CREB5, GPHN, INTS6, ADAM32, ABL2, RPL4, ZSWIM6, RPS2, CXCL8, SP100, NEDD4L, TLN1, EGR1, SRRM2,
TXNRD1, ITSN2, PFKFB3, ARFGEF3, GBE1, NUP58, FAT1, HIVEP2, DSCAM, NGLY1, ASPH, KDM3A, STC1, BRD2, GPC5, FAM162A, PRRC2C, NR4A3, MARCHF4, CRIM1, ENO1, EEF2, CCDC50, KDM6B, MALT1,
DCBLD2, LIMA1, CD163L1, NEK10, EIF5B, RPL37A, GADD45A, ANO6, LRP6, PRRC2A, SLC25A5, EIF1, CEP350, FOXO3, ERC1, RSRC2, STARD13, SON, RPL35A, NBEA, ETS1, ATF3, EIF4A1, TTC3, BRWD1,
RACK1, GOLGB1, IMMT, WWTR1, DIAPH1, TTC27, GLS2, DUSP6, SNX14, BHLHE40, BIRC3, ANK3, KIAA1958, TEX14, WNT2B, PTPRM, TMEM14B, GLG1, ACVR1C, EIF4B, IRS2, TFRC, BAZ1A, PSEN1, UBXN4

Decreased expression (100):
GAPDH AKAP12 VIM SLC8A1 HSP90B1 PLEKHA5 AHNAK HSPA5 MMP12 CDH13 FN1 PBX3 ANXA2 LIMS1 NALF1 PRKG1 FNDC3B GPC6 KCNQ5 KIAA1549L UBR5 PHACTR1 PTMA RPS6 SAMD3
IMMP2L PTCHD4 YWHAZ TMSB10 NTM CDK6 NAV1 TPM4 PTK2 CD44 APBB2 IGF2BP2 CD109 FOXP1 MAP4 RPS24 CTSB VCL EPB41L2 RPL7 RPLP1 ALCAM SBF2 SERPINE1 CANX
SIPA1L3 RBMS1 RPS8 HMGA1 MAP3K20 KCNMA1 RTN4 RPL8 GNAQ PDE4D BRIP1 HAS2 RAB1A RAI14 KYNU MAML2 SSH2 PTPRG BMPR2 PGK1 CAVIN1 KLF7 NRP2 NLGN1 ERBIN
CDK17 SDCCAG8 NSD2 ITGB1 MARCKS SRGAP1 RPS25 TMEM123 ADAM19 MDM2 PICALM RPL36A TBL1XR1 MBNL1 ACTR2 SENP6 AGAP1 IFI16 COL6A1 DOCK4 SCRN1 EMP1 NRP1 HSPD1 MSN

Gene set: SBI-0640756_LOX-IMVI
SBI-0640756 perturbation in LOX-IMVI cell line (Tahoe Therapeutics)
